Organism: Homo sapiens
Source: Enrichr library LINCS L1000 Chem Pert
Set type: genes differentially expressed after treatment with a drug or compound
Resource: https://clue.io/

Up-regulated or higher (53):
CEP131, CHRDL1, SH3BP5, PWP1, C1QB, AP1M2, EPS8L1, AP1S1, STUM, ADH5, ABCC5, CDC40, ADAP2, COQ8A, ASRGL1, GRID2, CLN8, CCL17, ADAM11, CPD, IGF1R, BAP1, TCERG1, CFAP68, ATXN2L,
DKK3, CARMIL1, ZNF148, H2BC8, JPT2, CAST, CEP76, C1QA, COL4A3, PLCE1, COMMD8, PAX4, ASAP2, ATP2B1, ATP6V0C, XK, AAK1, PTK2B, INTS3, ARID4B, CCL25, ITGB3, BHLHE40, CDH3, TGFB2,
CDC42EP4, PRAF2, ADCYAP1

Down-regulated or lower (24):
ADCK2 ALOX5 AOAH AP3S2 ASPH BLOC1S1 CCDC92 CEP104 CPNE6 CPOX CTNND1 DAXX DCAF8 DFFB ENPP4 FAM162A HBS1L HESX1 ICAM3 MELK NTRK2 OLFML2B RBKS TIMM17B

Set: CPC006 SW620 6H-azd-7545-a-22.2
